Organism: Mus musculus
Source: Enrichr library RNAseq Automatic GEO Signatures Mouse
Set type: genes differentially expressed between conditions of a GEO RNA-seq study

Up-regulated or higher (250):
Actn4, Adat1, Adnp, Agap1, Ago2, Ambra1, Ankrd17, Anp32b, Ap1g1, Arhgap17, Arhgdia, Arhgef1, Arid1a, Ark2c, Aspscr1, Asxl1, Asxl2, Atat1, Atf7ip, Atn1, Atoh1, Atxn2, Atxn2l, Bag6, Baz2a,
Bicra, Bicral, Bptf, Brd4, Bud13, C2cd3, Cabin1, Cad, Capn15, Carm1, Casc3, Cbfa2t3, Ccdc15, Ccnk, Cdk12, Cep131, Cep250, Cherp, Cic, Clip3, Cnot3, Cramp1, Crebbp, Ctc1, Cux1,
Dab2ip, Dact2, Dcakd, Ddx19a, Ddx51, Cit, Dll1, Dot1l, Dpp9, Drosha, Dvl3, Eif3b, Eif4ebp2, Eif4enif1, Eif4g3, Eif5b, Ep300, Ep400, Epn1, Espl1, Fat1, Fbrs, Fgd6, Foxk1, Foxp4,
Fto, Fyco1, Gatad2b, Gga3, Gigyf1, Gm10277, Gm10443, Gm13237, Gm13510, Gm14052, Gm15042, GM15662, Gm19040, Gm2420, Gm5641, Gm8203, Gm9719, Gpatch8, Grb2, Grip2, Gse1, Gtf3c1, H1f10, Hcfc1, Hectd4,
Heg1, Helz, Hexd, Hnrnpa3, Hykk, Igdcc4, Insr, Ints1, Kansl1, Kat6a, Kdm3b, Khsrp, Kif24, Kmt2a, Kmt2b, Kmt2d, Large1, Larp1, Lars2, Magi1, Maml1, Map7d1, Mdc1, Med1, Midn, Msl1,
mt-Cytb, mt-Nd4, mt-Nd4l, mt-Nd5, mt-Nd6, Mta1, Mtrnr2l7, Mybbp1a, Myh10, Mylk2, Nacc1, Nckap5l, Ncoa2, Ncoa6, Ncor1, Nfya, Nucleolin, Numa1, Nup214, Pabpc1, Pacs2, Pcbp1, Pcbp2, Pelp1, Phactr4,
Phf12, Phrf1, Pidd1, Pigt, Pik3c2b, Plagl2, Pogz, Polr2a, Pom121, Ppp1r10, Ppp1r12b, Ppp2r5e, Prag1, Prdm2, Pkd1, Prl8a1, Prpf8, Prr11, Prr12, Prrc2a, Prrc2c, Psg16, Ptpn23, Pwwp2a, R3hdm2,
Rai1, Raver1, Rere, Rexo1, Rfx1, Ripor1, Rnf10, Rnpepl1, Rptor, Safb, Safb2, Scaf1, Scaf4, Sema6b, Setd1a, Setd1b, Sf3a1, Sf3a2, Sap130, Sfpq, Sh2b1, Sh2d3c, Slc25a23, Smarca4, Smarcc1,
Smg7, Sos1, Sox12, Spen, Spred2, Srcap, Srrm1, Srrm2, Supt6, Svil, Szt2, Taf15, Taf3, Taf4, Tbc1d22b, Tet3, Tgfbrap1, Thada, Tmem38b, Tmem94, Tnfrsf22, Tnks, Tnrc6a, Tnrc6b, Tnrc6c,
Trp53, Trrap, Tulp3, Ubap2, Ubqln2, Ubr4, Ulk1, Uso1, Wdr62, Wnk1, Xylt2, Ylpm1, Zbtb37, Zc3h4, Zc3h7b, Zfhx2, Zfp319, Zfp462, Zfp580, Zfp628, Zhx3, Zmiz1, Zmynd8, Sp2

Down-regulated or lower (250):
1110004F10Rik, Acp1, Actr10, Adh5, Adk, Ak6, Akr1a1, Amd1, Arl1, Atg5, Atp5if1, Atp5mc2, Atp5me, Atp5mf, Atp5mj, Atp5pb, Atp6v0e, Atp6v1g1, Bet1, Bpnt2, Brk1, C1d, Cacybp, Capza2, Cbx3,
Ccnc, Ccne2, Cct3, Cdc42, Cdk1, Cenpq, Cep43, Cept1, Cfdp1, Chchd1, Chmp3, Chmp5, Cibar1, Cks1b, Cks2, Cln5, Cmpk1, Cnbp, Commd8, Cops4, Cox6b1, Cox6c, Cox7c, Coxfa4, Cpne3,
Csde1, Csrp2, Ddx50, Dnajc8, Dynlt3, Eif1a, Eif2s1, Eif3i, Eif3m, Eif4e, Eloc, Emg1, Ergic2, Erhrt-ps, Exosc9, Fdps, Fpgt, Ginm1, Gm10053, Cycs, Gm10146, Gm10177, Gm10247, GM10718, GM10719, GM10800,
GM10801, Gm15526, Gm16409, GM20425, Gm4045, Gm8213, Gnai3, Gng5, Gnpnat1, Gpx4, Grcc10, Gtf2h5, H2az1, Hadhb, Hdac3, Ier3ip1, Ifngr1, Klhl9, Lamtor5, Larp7, Lrrc40, Lsm3, Lsm5, Lsm8, M6pr,
Magoh, Mcfd2, Med21, Mesd, Mgst1, Micos13, Mob1a, Mocs2, Mrc1, Mrpl20, Mrpl30, Mrpl50, Mrpl51, Mrps21, Mtx2, Ndufa2, Ndufa9, Ndufb3, Ndufb5, Ndufb6, Ndufc1, Ndufc2, Nedd1, Nedd8, Nifk,
Nt5c3, Nup107, Nup43, Ostc, Pcmt1, Pcyox1, Pdcd10, Pdcd6, Pebp1, Pex2, Pf4, Pigf, Pigp, Pira1, Plrg1, Polr2k, Pomp, Prdx1, Prdx4, Psma1, Psma2, Psma3, Psma5, Psmb2, Psmb4,
Psmc6, Psmd8, Rab2a, Rbis, Rdh11, Rer1, Rnf13, RP24-447D19.3, Rpf2, Rpl11, Rpl18, Rpl22, Rpl27-ps3, Rpl31-ps11, Rpl31-ps9, Rpl32, Rpl34, Rpl35a, Rpl6l, Rpl9-ps7, Rplp0-ps1, Rps13, Rps14, Rps15a, Rps16,
Rps27l, Rps3, Rps6, Rps6-ps3, Rps7, Rps8, Samtor, Sar1a, Sarnp, Sdhaf4, Sdhb, Sdhc, Sec13, Sec22b, Sec62, Selenof, Selenok, Sem1, Septin2, Serinc1, Sf3b6, Skp1, Slirp, Smc2, Smim15,
Smu1, Snrpb2, Snrpd1, Snrpe, Snrpg, Snx2, Snx6, Spcs1, Sppl2a, Sptlc1, Sptssa, Ssr2, Sumo1, Syf2, Tbca, Thoc1, Thoc7, Tiprl, Tmco1, Tmed2, Tmed9, Tmem106b, Tmem128, Tmem168, Tmem222,
Tmem33, Tmem68, Tmx1, Tmx3, Toe1, Tomm5, Trappc3, Trnt1, Tusc3, Txn1, Txnl1, Ube2d3, Ube2j1, Ufc1, Ufm1, Uqcr11, Uqcrb, Uqcrh, Vamp7, Vdac3, Vps26a, Washc4, Zfp97, Zranb2

Gene set: Myc-Miz1 Interaction Defines Identity GSE64425 1
Study: GSE64425
